Sultiame
Homo sapiens, Harmonizome dataset DeepCoverMOA Drug Mechanisms of Action

Link: https://pubchem.ncbi.nlm.nih.gov/compound/5356
Set type: drug perturbation
Association: gene-small molecule associations by differential expression of gene following small molecule perturbation
Measurement: protein expression by mass spectrometry

High expression (100):
PALB2 NR1D2 BACH2 POMT1 RNF7 FN1 KNSTRN ZNF12 ZNF296 KMT2B OSCP1 DENND5A GLRX BFAR ATP2A1 PLSCR3 MYH13 ZFTA JMY ALDH1L2 PJA1 NPHP1 PRSS12 ITGA1 FRMD6
CIPC ETV6 OSTM1 ZNF319 DCDC1 EEIG2 PSIP1 MED22 PPP2R2D C19orf25 HIF1A GJC1 ZNF791 FAM219A ADCK5 ZNF16 VEZT SLC30A3 DET1 F13A1 DVL3 LIX1L NHEJ1 CAPN6 RAMAC
OTX1 RIBC2 AMACR SUPT7L RMI2 PTP4A2 ADIRF PIK3C2B IGFN1 SLC2A13 AGTRAP RYK TIMM10B KCTD2 CEP104 KIAA0513 BLTP2 MIF BCDIN3D FZR1 ZSCAN5A TRIM9 TFAP2C ATF3 ZNF672
POLQ SLC26A11 SAMD12 TBX3 HOXB4 TMEM63A WNK2 ALPK1 HSCB ZCCHC10 HERC3 MAML1 UBE2W ABCB4 ENC1 ADGRL1 MAPK7 FDXACB1 CFAP418 GGACT HHEX IER5L PBX3 ANKRD36 AP5M1

Low expression (100):
ZNF337 MYZAP PIP ZG16B RAD52 AZGP1 SNX13 SLC6A17 SFXN5 ZNF114 TMEM101 CNTLN PCSK5 LMTK2 COQ4 ALDH1A1 ZNF564 PSMG4 KDELR2 ALDOA RHOD SULT1C2 ROBO3 NOTCH3 GSTM4
CDC42EP3 ECI1 ACTN4 PPP2R5C SIRT3 MYPOP COL6A6 ZXDB CCDC158 INHBA RPS21 ANKRD10 SNTB1 PLGRKT NFKBIE MTSS2 PPT2 STARD7 FAM174A EPB41L1 CDON CETN1 WDR5B HERPUD1 WHR1
CHKB N4BP2L2 KLHL15 ZNF324 PIP5K1A NUP62 FAM117B TSSC4 HAUS7 RNF19B LMF1 GSTA1 COPS4 SERINC5 RNF146 BTBD3 LIPT1 MED31 CCDC14 CRYBG2 PAQR7 HERC6 MOSPD3 CDPF1 SH3BGRL2
ZNF740 FRMPD3 DUS4L CILK1 S100A2 GGPS1 PUSL1 SHFL SLC1A4 LRRC45 CDKN1B MTRF1 MIEN1 LACC1 TTC13 SPTBN5 MANEAL VPS13A ZNF430 SREBF2 KIAA0825 HLA-B SRF ZNF597 ZNF316
